# S-Adenosyl-L-methionine (disulfate tosylate)_NCI-H1792

Organism: Homo sapiens
Source: Harmonizome dataset Tahoe Therapeutics Tahoe 100M Perturbation Atlas
Set type: drug perturbation
Association: gene-drug perturbation associations by differential expression of gene following drug perturbation
Measurement: gene expression by RNA-seq

S-Adenosyl-L-methionine (disulfate tosylate) perturbation in NCI-H1792 cell line (Tahoe Therapeutics)

Increased expression (100):
- FAM20C (FAM20C golgi associated secretory pathway kinase)
- SIPA1L1 (signal induced proliferation associated 1 like 1)
- SMAD3 (SMAD family member 3)
- HSP90B1 (heat shock protein 90 beta family member 1)
- NHS (NHS actin remodeling regulator)
- HSPA5 (heat shock protein family A (Hsp70) member 5)
- HIF1A (hypoxia inducible factor 1 subunit alpha)
- MYC (MYC proto-oncogene, bHLH transcription factor)
- NCOA7 (nuclear receptor coactivator 7)
- MT2A (metallothionein 2A)
- GLCCI1 (glucocorticoid induced 1)
- KSR1 (kinase suppressor of ras 1)
- BASP1 (brain abundant membrane attached signal protein 1)
- COL7A1 (collagen type VII alpha 1 chain)
- INTS6 (integrator complex subunit 6)
- NTN4 (netrin 4)
- MAD1L1 (mitotic arrest deficient 1 like 1)
- MIPOL1 (mirror-image polydactyly 1)
- RBM39 (RNA binding motif protein 39)
- GFPT2 (glutamine--fructose-6-phosphate transaminase 2)
- IMMP2L (inner mitochondrial membrane peptidase subunit 2)
- OGA (O-GlcNAcase)
- DCBLD2 (discoidin, CUB and LCCL domain containing 2)
- ADAMTS14 (ADAM metallopeptidase with thrombospondin type 1 motif 14)
- HIVEP2 (HIVEP zinc finger 2)
- MEIS1 (Meis homeobox 1)
- HDAC4 (histone deacetylase 4)
- DHRS3 (dehydrogenase/reductase 3)
- MAFK (MAF bZIP transcription factor K)
- COXFA4L3 (cytochrome c oxidase associated subunit FA4L3)
- HDLBP (high density lipoprotein binding protein)
- NABP1 (nucleic acid binding protein 1)
- BACE2 (beta-secretase 2)
- DSCAM (DS cell adhesion molecule)
- HNRNPA2B1 (heterogeneous nuclear ribonucleoprotein A2/B1)
- CCSER1 (coiled-coil serine rich protein 1)
- LRP1B (LDL receptor related protein 1B)
- TTC28 (tetratricopeptide repeat domain 28)
- EFNA5 (ephrin A5)
- HIVEP3 (HIVEP zinc finger 3)
- FLNA (filamin A)
- INPP4B (inositol polyphosphate-4-phosphatase type II B)
- SPSB1 (splA/ryanodine receptor domain and SOCS box containing 1)
- UBASH3B (ubiquitin associated and SH3 domain containing B)
- SAMD4A (sterile alpha motif domain containing 4A)
- HNRNPH1 (heterogeneous nuclear ribonucleoprotein H1)
- RALGAPA1 (Ral GTPase activating protein catalytic subunit alpha 1)
- TBC1D5 (TBC1 domain family member 5)
- EXT1 (exostosin glycosyltransferase 1)
- GPRC5A (G protein-coupled receptor class C group 5 member A)
- DYNC1H1 (dynein cytoplasmic 1 heavy chain 1)
- PPFIBP1 (PPFIB scaffold protein 1)
- CHD6 (chromodomain helicase DNA binding protein 6)
- STK38L (serine/threonine kinase 38 like)
- MICALL2 (MICAL like 2)
- KCNQ5 (potassium voltage-gated channel subfamily Q member 5)
- SPG7 (SPG7 matrix AAA peptidase subunit, paraplegin)
- HEATR5A (HEAT repeat containing 5A)
- CTNND1 (catenin delta 1)
- WDPCP (WD repeat containing planar cell polarity effector)
- ZNF385D (zinc finger protein 385D)
- MYO10 (myosin X)
- ERN1 (endoplasmic reticulum to nucleus signaling 1)
- FLRT2 (fibronectin leucine rich transmembrane protein 2)
- PPP6R3 (protein phosphatase 6 regulatory subunit 3)
- PDIA4 (protein disulfide isomerase family A member 4)
- SMYD3 (SET and MYND domain containing 3)
- GOLGA3 (golgin A3)
- KCTD16 (potassium channel tetramerization domain containing 16)
- RUNX1 (RUNX family transcription factor 1)
- CPNE1 (copine 1)
- CAPRIN2 (caprin family member 2)
- RPL32 (ribosomal protein L32)
- MARS1 (methionyl-tRNA synthetase 1)
- TTLL10 (tubulin tyrosine ligase like 10)
- TAF1D (TATA-box binding protein associated factor, RNA polymerase I subunit D)
- FRMD5 (FERM domain containing 5)
- GALNT2 (polypeptide N-acetylgalactosaminyltransferase 2)
- HTRA3 (HtrA serine peptidase 3)
- GSE1 (Gse1 coiled-coil protein)
- RFFL (ring finger and FYVE like domain containing E3 ubiquitin protein ligase)
- BCL11A (BCL11 transcription factor A)
- TASOR2 (transcription activation suppressor family member 2)
- AFF1 (ALF transcription elongation factor 1)
- PMEPA1 (prostate transmembrane protein, androgen induced 1)
- ARID5B (AT-rich interaction domain 5B)
- CHLSN (cholesin)
- ACTN4 (actinin alpha 4)
- EIF3B (eukaryotic translation initiation factor 3 subunit B)
- AVIL (advillin)
- BLCAP (BLCAP apoptosis inducing factor)
- GPHN (gephyrin)
- SH3KBP1 (SH3 domain containing kinase binding protein 1)
- RPS21 (ribosomal protein S21)
- PPM1L (protein phosphatase, Mg2+/Mn2+ dependent 1L)
- TBC1D8 (TBC1 domain family member 8)
- YBX3 (Y-box binding protein 3)
- ZEB1 (zinc finger E-box binding homeobox 1)
- ANKRD36C (ankyrin repeat domain 36C)
- HNRNPA1 (heterogeneous nuclear ribonucleoprotein A1)

Decreased expression (100):
- AKAP12 (A-kinase anchoring protein 12)
- VIM (vimentin)
- FN1 (fibronectin 1)
- IGFBP3 (insulin like growth factor binding protein 3)
- PDE4D (phosphodiesterase 4D)
- LOX (lysyl oxidase)
- LRRFIP1 (LRR binding FLII interacting protein 1)
- GAPDH (glyceraldehyde-3-phosphate dehydrogenase)
- MEF2A (myocyte enhancer factor 2A)
- STC1 (stanniocalcin 1)
- CXCL8 (C-X-C motif chemokine ligand 8)
- SDK1 (sidekick cell adhesion molecule 1)
- TMSB10 (thymosin beta 10)
- CAMK1D (calcium/calmodulin dependent protein kinase ID)
- FTH1 (ferritin heavy chain 1)
- TIMP1 (TIMP metallopeptidase inhibitor 1)
- SERPINE2 (serpin family E member 2)
- NDRG1 (N-myc downstream regulated 1)
- ITPR1 (inositol 1,4,5-trisphosphate receptor type 1)
- TFPI2 (tissue factor pathway inhibitor 2)
- PHLDA1 (pleckstrin homology like domain family A member 1)
- ENO1 (enolase 1)
- KTN1 (kinectin 1)
- DPYD (dihydropyrimidine dehydrogenase)
- S100A6 (S100 calcium binding protein A6)
- USP34 (ubiquitin specific peptidase 34)
- GRB10 (growth factor receptor bound protein 10)
- CA12 (carbonic anhydrase 12)
- ZFP36L1 (ZFP36 like 1 zinc finger CCCH-type)
- PSD3 (pleckstrin and Sec7 domain containing 3)
- FAM13A (family with sequence similarity 13 member A)
- GBE1 (1,4-alpha-glucan branching enzyme 1)
- ERO1A (endoplasmic reticulum oxidoreductase 1 alpha)
- CDCP1 (CUB domain containing protein 1)
- AKAP13 (A-kinase anchoring protein 13)
- SCD (stearoyl-CoA desaturase)
- EGR1 (early growth response 1)
- RAI14 (retinoic acid induced 14)
- SERPINE1 (serpin family E member 1)
- PTPN12 (protein tyrosine phosphatase non-receptor type 12)
- RBPJ (recombination signal binding protein for immunoglobulin kappa J region)
- MTSS1 (MTSS I-BAR domain containing 1)
- RABGEF1 (RAB guanine nucleotide exchange factor 1)
- GOLGA4 (golgin A4)
- KDM2A (lysine demethylase 2A)
- APBB2 (amyloid beta precursor protein binding family B member 2)
- ZEB2 (zinc finger E-box binding homeobox 2)
- P4HB (prolyl 4-hydroxylase subunit beta)
- EDIL3 (EGF like and discoidin domains 3)
- B2M (beta-2-microglobulin)
- LDHA (lactate dehydrogenase A)
- NRG1 (neuregulin 1)
- LOC102724023 (glutamine amidotransferase class 1 domain containing 3B)
- CDH13 (cadherin 13)
- ESYT2 (extended synaptotagmin 2)
- ABCA1 (ATP binding cassette subfamily A member 1)
- ZMYND8 (zinc finger MYND-type containing 8)
- TMTC1 (transmembrane O-mannosyltransferase targeting cadherins 1)
- PKM (pyruvate kinase M1/2)
- POTEF (POTE ankyrin domain family member F)
- MSRB3 (methionine sulfoxide reductase B3)
- CCDC88A (coiled-coil and HOOK domain protein 88A)
- BTG1 (BTG anti-proliferation factor 1)
- AGAP1 (ArfGAP with GTPase domain, ankyrin repeat and PH domain 1)
- PYGL (glycogen phosphorylase L)
- PLIN2 (perilipin 2)
- FTL (ferritin light chain)
- RIOK3 (RIO kinase 3)
- HSP90AB1 (heat shock protein 90 alpha family class B member 1)
- ANGPTL4 (angiopoietin like 4)
- BNIP3L (BCL2 interacting protein 3 like)
- CD55 (CD55 molecule (Cromer blood group))
- PTGS2 (prostaglandin-endoperoxide synthase 2)
- HMGA2 (high mobility group AT-hook 2)
- ENO2 (enolase 2)
- HMGA1 (high mobility group AT-hook 1)
- PCBP2 (poly(rC) binding protein 2)
- MYADM (myeloid associated differentiation marker)
- DLG1 (discs large MAGUK scaffold protein 1)
- CLMP (CXADR like cell adhesion molecule)
- RPS6KA3 (ribosomal protein S6 kinase A3)
- DDIT3 (DNA damage inducible transcript 3)
- DTNA (dystrobrevin alpha)
- PDIA3 (protein disulfide isomerase family A member 3)
- RAB1A (RAB1A, member RAS oncogene family)
- DST (dystonin)
- VEGFA (vascular endothelial growth factor A)
- OXR1 (oxidation resistance 1)
- PAG1 (phosphoprotein membrane anchor with glycosphingolipid microdomains 1)
- BCAT1 (branched chain amino acid transaminase 1)
- OSMR (oncostatin M receptor)
- RICTOR (RPTOR independent companion of MTOR complex 2)
- ARL4C (ARF like GTPase 4C)
- UBA6 (ubiquitin like modifier activating enzyme 6)
- JMJD1C (jumonji domain containing 1C)
- TMEM165 (transmembrane protein 165)
- TIMP3 (TIMP metallopeptidase inhibitor 3)
- TMSB4X (thymosin beta 4 X-linked)
- MAP1B (microtubule associated protein 1B)
- UBR5 (ubiquitin protein ligase E3 component n-recognin 5)
